Organism: Homo sapiens
Source: Enrichr library LINCS L1000 Chem Pert
Set type: genes differentially expressed after treatment with a drug or compound
Resource: https://clue.io/

Up-regulated or higher (96):
- ART1 (ADP-ribosyltransferase 1)
- FNBP1 (formin binding protein 1)
- CYLD (CYLD lysine 63 deubiquitinase)
- AKR1B1 (aldo-keto reductase family 1 member B)
- AQP1 (aquaporin 1 (Colton blood group))
- AMACR (alpha-methylacyl-CoA racemase)
- DDX28 (DEAD-box helicase 28)
- C11orf71 (chromosome 11 open reading frame 71)
- HTR3A (5-hydroxytryptamine receptor 3A)
- ARHGAP33 (Rho GTPase activating protein 33)
- AK2 (adenylate kinase 2)
- AKAP9 (A-kinase anchoring protein 9)
- AURKA (aurora kinase A)
- GABRB3 (gamma-aminobutyric acid type A receptor subunit beta3)
- UTP14A (UTP14A small subunit processome component)
- ZW10 (zw10 kinetochore protein)
- PGR (progesterone receptor)
- ELF5 (E74 like ETS transcription factor 5)
- APOE (apolipoprotein E)
- LRPAP1 (LDL receptor related protein associated protein 1)
- UBQLN2 (ubiquilin 2)
- ESR1 (estrogen receptor 1)
- BCLAF1 (BCL2 associated transcription factor 1)
- NOSIP (nitric oxide synthase interacting protein)
- HEMK1 (HemK methyltransferase 1, mitochondrial release factors N(5)-glutamine)
- BAP1 (BRCA1 associated deubiquitinase 1)
- REEP5 (receptor accessory protein 5)
- PRCP (prolylcarboxypeptidase)
- PLCB3 (phospholipase C beta 3)
- ARHGEF10 (Rho guanine nucleotide exchange factor 10)
- ITGBL1 (integrin subunit beta like 1)
- LAP3 (leucine aminopeptidase 3)
- ATXN1 (ataxin 1)
- FAIM (Fas apoptotic inhibitory molecule)
- DSG2 (desmoglein 2)
- RITA1 (RBPJ interacting and tubulin associated 1)
- REG1CP (regenerating family member 1 gamma, pseudogene)
- CTF1 (cardiotrophin 1)
- BIN2 (bridging integrator 2)
- AASS (aminoadipate-semialdehyde synthase)
- KLHL21 (kelch like family member 21)
- PPP2R2D (protein phosphatase 2 regulatory subunit Bdelta)
- COIL (coilin)
- GPR107 (G protein-coupled receptor 107)
- CACNG5 (calcium voltage-gated channel auxiliary subunit gamma 5)
- CCDC59 (coiled-coil domain containing 59)
- BSPRY (B-box and SPRY domain containing)
- ZNF512B (zinc finger protein 512B)
- NABP1 (nucleic acid binding protein 1)
- CD44 (CD44 molecule (IN blood group))
- HSP90B1 (heat shock protein 90 beta family member 1)
- P4HA2 (prolyl 4-hydroxylase subunit alpha 2)
- DICER1 (dicer 1, ribonuclease III)
- TCP10L3 (t-complex 10 like 3 (pseudogene))
- APEH (acylaminoacyl-peptide hydrolase)
- IGHM (immunoglobulin heavy constant mu)
- TLCD3A (TLC domain containing 3A)
- ARHGAP35 (Rho GTPase activating protein 35)
- GLP2R (glucagon like peptide 2 receptor)
- CCL25 (C-C motif chemokine ligand 25)
- PHGDH (phosphoglycerate dehydrogenase)
- KIRREL1 (kirre like nephrin family adhesion molecule 1)
- TAOK1 (TAO kinase 1)
- RAD50 (RAD50 double strand break repair protein)
- ZNF586 (zinc finger protein 586)
- TGFB2 (transforming growth factor beta 2)
- SYK (spleen associated tyrosine kinase)
- CHD8 (chromodomain helicase DNA binding protein 8)
- ANKRD10 (ankyrin repeat domain 10)
- SMNDC1 (survival motor neuron domain containing 1)
- CCND1 (cyclin D1)
- EN1 (engrailed homeobox 1)
- NREP (neuronal regeneration related protein)
- SLC25A13 (solute carrier family 25 member 13)
- PTK2B (protein tyrosine kinase 2 beta)
- C6orf62 (chromosome 6 open reading frame 62)
- JPT2 (Jupiter microtubule associated homolog 2)
- SIRT3 (sirtuin 3)
- OTOF (otoferlin)
- CCR9 (C-C motif chemokine receptor 9)
- ADAMTS8 (ADAM metallopeptidase with thrombospondin type 1 motif 8)
- RHOV (ras homolog family member V)
- NOTCH1 (notch receptor 1)
- HOMER2 (homer scaffold protein 2)
- MPC2 (mitochondrial pyruvate carrier 2)
- ANXA2P1 (annexin A2 pseudogene 1)
- CBLB (Cbl proto-oncogene B)
- HSPH1 (heat shock protein family H (Hsp110) member 1)
- HNF4G (hepatocyte nuclear factor 4 gamma)
- COPZ2 (coat protein complex I subunit zeta 2)
- GPR22 (G protein-coupled receptor 22)
- CEP104 (centrosomal protein 104)
- FOXC2 (forkhead box C2)
- AKAP8L (A-kinase anchoring protein 8 like)
- GJB3 (gap junction protein beta 3)
- DUSP5 (dual specificity phosphatase 5)

Down-regulated or lower (26):
- ATP11B (ATPase phospholipid transporting 11B (putative))
- ATP2B1 (ATPase plasma membrane Ca2+ transporting 1)
- BAHCC1 (BAH domain and coiled-coil containing 1)
- BHLHE40 (basic helix-loop-helix family member e40)
- CARMIL1 (capping protein regulator and myosin 1 linker 1)
- CCL5 (C-C motif chemokine ligand 5)
- CHD3 (chromodomain helicase DNA binding protein 3)
- CLUL1 (clusterin like 1)
- CPNE6 (copine 6)
- DCAF8 (DDB1 and CUL4 associated factor 8)
- DNAJB1 (DnaJ heat shock protein family (Hsp40) member B1)
- DSP (desmoplakin)
- EGFR (epidermal growth factor receptor)
- EHMT1 (euchromatic histone lysine methyltransferase 1)
- ELK4 (ETS transcription factor ELK4)
- EPS8L2 (EPS8 signaling adaptor L2)
- GFI1B (growth factor independent 1B transcriptional repressor)
- GNG12 (G protein subunit gamma 12)
- H2BC8 (H2B clustered histone 8)
- IDUA (alpha-L-iduronidase)
- NMT1 (N-myristoyltransferase 1)
- RAB11FIP2 (RAB11 family interacting protein 2)
- SKP1 (S-phase kinase associated protein 1)
- STAT5B (signal transducer and activator of transcription 5B)
- ZNF821 (zinc finger protein 821)
- ZNF83 (zinc finger protein 83)

Gene list: CPC020 A375 6H-BRD-A83124583-10.0
